Organism: Homo sapiens
Source: Enrichr library LINCS L1000 Chem Pert
Set type: genes differentially expressed after treatment with a drug or compound
Resource: https://clue.io/

Up-regulated or higher (41):
- ABCB6 (ATP binding cassette subfamily B member 6 (LAN blood group))
- ATXN7L1 (ataxin 7 like 1)
- TRIM13 (tripartite motif containing 13)
- AFF1 (ALF transcription elongation factor 1)
- NPR2 (natriuretic peptide receptor 2)
- CAPNS1 (calpain small subunit 1)
- DLGAP1 (DLG associated protein 1)
- PPP2R5A (protein phosphatase 2 regulatory subunit B'alpha)
- RASGRF1 (Ras protein specific guanine nucleotide releasing factor 1)
- RADX (RPA1 related single stranded DNA binding protein, X-linked)
- DYNLL1 (dynein light chain LC8-type 1)
- ARID4B (AT-rich interaction domain 4B)
- COL10A1 (collagen type X alpha 1 chain)
- IDH1 (isocitrate dehydrogenase (NADP(+)) 1)
- GNAT1 (G protein subunit alpha transducin 1)
- CEP135 (centrosomal protein 135)
- EID1 (EP300 interacting inhibitor of differentiation 1)
- ARMH3 (armadillo like helical domain containing 3)
- TNFRSF4 (TNF receptor superfamily member 4)
- DEPDC1 (DEP domain containing 1)
- ATRX (ATRX chromatin remodeler)
- ADGRB3 (adhesion G protein-coupled receptor B3)
- B4GALT3 (beta-1,4-galactosyltransferase 3)
- ATP2A3 (ATPase sarcoplasmic/endoplasmic reticulum Ca2+ transporting 3)
- DLK2 (delta like non-canonical Notch ligand 2)
- INSL4 (insulin like 4)
- ATP2B1 (ATPase plasma membrane Ca2+ transporting 1)
- PLA2G2E (phospholipase A2 group IIE)
- DRD1 (dopamine receptor D1)
- BFAR (bifunctional apoptosis regulator)
- CRB1 (crumbs cell polarity complex component 1)
- NOL3 (nucleolar protein 3)
- ARMCX6 (armadillo repeat containing X-linked 6)
- BAIAP3 (BAI1 associated protein 3)
- PECR (peroxisomal trans-2-enoyl-CoA reductase)
- POLR3F (RNA polymerase III subunit F)
- CASP10 (caspase 10)
- GUF1 (GTP binding elongation factor GUF1)
- CAPRIN1 (cell cycle associated protein 1)
- CACNB1 (calcium voltage-gated channel auxiliary subunit beta 1)
- ALDH7A1 (aldehyde dehydrogenase 7 family member A1)

Down-regulated or lower (55):
PHC1, APBB2, SRPK1, PNLIPRP2, TANC2, ST3GAL6, BTF3P11, MFNG, ACSF2, ITGB3, PMPCA, LOC220594, BDH2, DICER1, BRD3OS, PMP22, INTS9, ADD3, CST6, ALDH3A2, EZH2, TPI1, FAM120A, NCR3, CELSR3,
NFKBIE, NR0B1, COIL, PTPRJ, COL10A1, CPSF7, BTBD3, PRAF2, AURKA, NR2F6, DTNB, NPM1, COPS7B, TAF6, XK, RARB, NPBWR2, PTPRC, NALF2, CD300A, NPAS2, TRAM2, PDE4A, ADARB1, PPP2R2D,
WASHC3, PRPF18, DDX4, HSPG2, DBI

Gene list: CPC002 HCC515 24H-sb 239063-10.0
